# Diphenhydramine_Hs 766T

Organism: Homo sapiens
Source: Harmonizome dataset Tahoe Therapeutics Tahoe 100M Perturbation Atlas
Set type: drug perturbation
Association: gene-drug perturbation associations by differential expression of gene following drug perturbation
Measurement: gene expression by RNA-seq

Diphenhydramine perturbation in Hs 766T cell line (Tahoe Therapeutics)

Increased expression (100):
- FLNB (filamin B)
- MEF2A (myocyte enhancer factor 2A)
- FTH1 (ferritin heavy chain 1)
- HSP90AB1 (heat shock protein 90 alpha family class B member 1)
- TRIO (trio Rho guanine nucleotide exchange factor)
- ENO1 (enolase 1)
- MSN (moesin)
- MYH9 (myosin heavy chain 9)
- HSP90B1 (heat shock protein 90 beta family member 1)
- ANXA1 (annexin A1)
- CLU (clusterin)
- KRT17 (keratin 17)
- TMSB4X (thymosin beta 4 X-linked)
- ITGA6 (integrin subunit alpha 6)
- NPM1 (nucleophosmin 1)
- ARRDC3 (arrestin domain containing 3)
- RPS2 (ribosomal protein S2)
- CANX (calnexin)
- TPM3 (tropomyosin 3)
- BHLHE40 (basic helix-loop-helix family member e40)
- MTSS1 (MTSS I-BAR domain containing 1)
- GOLGA4 (golgin A4)
- PGK1 (phosphoglycerate kinase 1)
- KCNMA1 (potassium calcium-activated channel subfamily M alpha 1)
- EZR (ezrin)
- MYOF (myoferlin)
- NAMPT (nicotinamide phosphoribosyltransferase)
- KRT6A (keratin 6A)
- ESYT2 (extended synaptotagmin 2)
- EEF2 (eukaryotic translation elongation factor 2)
- GPRC5A (G protein-coupled receptor class C group 5 member A)
- BNIP3L (BCL2 interacting protein 3 like)
- PTMA (prothymosin alpha)
- ANLN (anillin, actin binding protein)
- PCDH1 (protocadherin 1)
- SLK (STE20 like kinase)
- PCBP2 (poly(rC) binding protein 2)
- EMP1 (epithelial membrane protein 1)
- APLP2 (amyloid beta precursor like protein 2)
- DSTN (destrin, actin depolymerizing factor)
- PPFIBP1 (PPFIB scaffold protein 1)
- TMF1 (TATA element modulatory factor 1)
- SRRM2 (serine/arginine repetitive matrix 2)
- MYO10 (myosin X)
- KTN1 (kinectin 1)
- PTPN1 (protein tyrosine phosphatase non-receptor type 1)
- PPP1R15A (protein phosphatase 1 regulatory subunit 15A)
- FLNA (filamin A)
- MXI1 (MAX interactor 1, dimerization protein)
- MACF1 (microtubule actin crosslinking factor 1)
- PDK3 (pyruvate dehydrogenase kinase 3)
- SET (SET nuclear proto-oncogene)
- RAI14 (retinoic acid induced 14)
- ADM (adrenomedullin)
- HSPD1 (heat shock protein family D (Hsp60) member 1)
- OGA (O-GlcNAcase)
- HNRNPA1 (heterogeneous nuclear ribonucleoprotein A1)
- MBNL2 (muscleblind like splicing regulator 2)
- COL17A1 (collagen type XVII alpha 1 chain)
- HNRNPU (heterogeneous nuclear ribonucleoprotein U)
- CENPF (centromere protein F)
- HERC3 (HECT and RLD domain containing E3 ubiquitin protein ligase 3)
- KDM3A (lysine demethylase 3A)
- TNIP1 (TNFAIP3 interacting protein 1)
- TLN1 (talin 1)
- RAI1 (retinoic acid induced 1)
- ETS1 (ETS proto-oncogene 1, transcription factor)
- CEP250 (centrosomal protein 250)
- FHIP1A (FHF complex subunit HOOK interacting protein 1A)
- STC1 (stanniocalcin 1)
- PSD3 (pleckstrin and Sec7 domain containing 3)
- KIAA1217 (KIAA1217)
- YBX1 (Y-box binding protein 1)
- ZNF292 (zinc finger protein 292)
- HIVEP3 (HIVEP zinc finger 3)
- FNIP1 (folliculin interacting protein 1)
- HSP90AA1 (heat shock protein 90 alpha family class A member 1)
- RPL3 (ribosomal protein L3)
- RICTOR (RPTOR independent companion of MTOR complex 2)
- ATP2B4 (ATPase plasma membrane Ca2+ transporting 4)
- INSIG2 (insulin induced gene 2)
- HDGF (heparin binding growth factor)
- SKIC3 (SKI3 subunit of superkiller complex)
- SRRM1 (serine and arginine repetitive matrix 1)
- SF3B2 (splicing factor 3b subunit 2)
- CUL4B (cullin 4B)
- DDIT4 (DNA damage inducible transcript 4)
- PRRC2C (proline rich coiled-coil 2C)
- CEMIP (cell migration inducing hyaluronidase 1)
- FAM13A (family with sequence similarity 13 member A)
- ANGPTL4 (angiopoietin like 4)
- UBA6 (ubiquitin like modifier activating enzyme 6)
- P4HA1 (prolyl 4-hydroxylase subunit alpha 1)
- USP9X (ubiquitin specific peptidase 9 X-linked)
- MBOAT2 (membrane bound glycerophospholipid O-acyltransferase 2)
- MKI67 (marker of proliferation Ki-67)
- KIF16B (kinesin family member 16B)
- CTNNA1 (catenin alpha 1)
- SF3B1 (splicing factor 3b subunit 1)
- GNAI3 (G protein subunit alpha i3)

Decreased expression (100):
CD55, GAPDH, PDLIM5, PALLD, FOXO1, AOPEP, DPYD, S100A10, OSMR, GNB1, HLA-B, FOXP1, PDE4D, TMSB10, TPT1, ZC3HAV1, ACTN4, IL1RAPL1, SULF2, RPS21, INTS6, LMO7, MT2A, NEK7, ZNFX1,
RIGI, NFAT5, MECOM, LOC112694756, PALM2AKAP2, EXT1, VCL, EPB41L1, HSPG2, GNAS, EIF4G3, RABGAP1L, SLC45A4, ALCAM, IGFBP4, RALY, MBNL1, BCAR3, SLC38A2, ITGA3, CNTNAP3, ITGBL1, RASAL2, HERC4, BCL2L1,
SMYD3, DDX60L, PITPNB, SMAD3, IFITM3, WNT2B, RPL34, SEPTIN9, TXNRD1, HM13, FBXO11, ASH1L, IFITM1, TRPC4AP, CLIC4, DDAH1, NT5C2, RPL8, RPS23, RPL32, LRRFIP1, SCD, FNDC3B, ANKRD10, EGR1,
B4GALT5, SETX, ANKRD28, DGKH, RAP1B, RPS24, ASTN2, STAU1, EFNA5, BSG, DDX60, IGF2, CFLAR, HSPA5, NFE2L2, IER3, EXOC6B, TIMP3, LDLR, GRB10, ZSWIM6, PARP14, KIAA1671, MDK, ANKHD1
